CRCGN015_MCF10A_48H:I02
Homo sapiens, Harmonizome dataset Carcinogenome Chemical Perturbation Carcinogenicity Signatures

benzyl-alcohol 33.32 um perturbation at 48 h in MCF10A (Carcinogenome)

Set type: small molecule perturbation
Association: gene-small molecule perturbation associations by differential expression of gene following small molecule perturbation
Measurement: gene expression by L1000 assay

Increased expression (18):
GRWD1, CORO1A, SCAND1, CLPX, CDC37L1, UBQLN2, HLA-DRA, CYTL1, LOC124907090, GFOD1, ABHD5, ZBTB5, RBKS, HLA-DRB3, XPA, RANBP6, HLA-DRB1, ANO10

Decreased expression (11):
BAG3 ENOPH1 SLC35F2 S100A8 AKR7A2 REEP5 IGFBP7 MT2A AKR7A3 PAQR4 CST1
